# clenbuterol-5266

Organism: Homo sapiens
Source: Harmonizome dataset CMAP Signatures of Differentially Expressed Genes for Small Molecules
Set type: small molecule perturbation
Association: gene-small molecule associations by differential expression of gene following small molecule perturbation
Measurement: gene expression by microarray

Increased expression (97):
- OXCT2 (3-oxoacid CoA-transferase 2)
- UPK3B (uroplakin 3B)
- CLEC4E (C-type lectin domain family 4 member E)
- CCNJL (cyclin J like)
- MNMIP1 (manchette microtubule inner protein 1)
- PON3 (paraoxonase 3)
- POU6F2 (POU class 6 homeobox 2)
- DPF1 (double PHD fingers 1)
- CFAP410 (cilia and flagella associated protein 410)
- ATG10 (autophagy related 10)
- CYP3A5 (cytochrome P450 family 3 subfamily A member 5)
- CTSF (cathepsin F)
- UNC119 (unc-119 lipid binding chaperone)
- PADI4 (peptidyl arginine deiminase 4)
- FGD1 (FYVE, RhoGEF and PH domain containing 1)
- GAD2 (glutamate decarboxylase 2)
- TJAP1 (tight junction associated protein 1)
- LYZL6 (lysozyme like 6)
- GFI1 (growth factor independent 1 transcriptional repressor)
- CD209 (CD209 molecule)
- C11orf16 (chromosome 11 open reading frame 16)
- CCRL2 (C-C motif chemokine receptor like 2)
- PCDHGA8 (protocadherin gamma subfamily A, 8)
- PTPN1 (protein tyrosine phosphatase non-receptor type 1)
- PIK3R5 (phosphoinositide-3-kinase regulatory subunit 5)
- MC2R (melanocortin 2 receptor)
- STK24 (serine/threonine kinase 24)
- ZFHX2 (zinc finger homeobox 2)
- AGRP (agouti related neuropeptide)
- ADAMTS13 (ADAM metallopeptidase with thrombospondin type 1 motif 13)
- COL9A3 (collagen type IX alpha 3 chain)
- ATPAF2 (ATP synthase mitochondrial F1 complex assembly factor 2)
- ENTPD1 (ectonucleoside triphosphate diphosphohydrolase 1)
- CD22 (CD22 molecule)
- RECQL5 (RecQ like helicase 5)
- GREB1L (GREB1 like retinoic acid receptor coactivator)
- MAPRE3 (microtubule associated protein RP/EB family member 3)
- C10orf95 (chromosome 10 open reading frame 95)
- SLC3A1 (solute carrier family 3 member 1)
- OMD (osteomodulin)
- SCN1B (sodium voltage-gated channel beta subunit 1)
- TRAIP (TRAF interacting protein)
- ISG20L2 (interferon stimulated exonuclease gene 20 like 2)
- GPR137 (G protein-coupled receptor 137)
- ZNF639 (zinc finger protein 639)
- SOX9 (SRY-box transcription factor 9)
- ADAM22 (ADAM metallopeptidase domain 22)
- H1-6 (H1.6 linker histone, cluster member)
- ZNF155 (zinc finger protein 155)
- DOK4 (docking protein 4)
- CACNB1 (calcium voltage-gated channel auxiliary subunit beta 1)
- AHNAK (AHNAK nucleoprotein)
- RAC2 (Rac family small GTPase 2)
- ATM (ATM serine/threonine kinase)
- BCL2 (BCL2 apoptosis regulator)
- TGFBR2 (transforming growth factor beta receptor 2)
- CD8A (CD8 subunit alpha)
- ANP32A-IT1 (ANP32A intronic transcript 1)
- COL1A1 (collagen type I alpha 1 chain)
- ESS2 (ess-2 spliceosome associated protein)
- ADAM12 (ADAM metallopeptidase domain 12)
- NCF2 (neutrophil cytosolic factor 2)
- MARK2 (microtubule affinity regulating kinase 2)
- PPP1R12B (protein phosphatase 1 regulatory subunit 12B)
- FADS2 (fatty acid desaturase 2)
- HR (HR lysine demethylase and nuclear receptor corepressor)
- ABCB6 (ATP binding cassette subfamily B member 6 (LAN blood group))
- KRT8 (keratin 8)
- FLRT2 (fibronectin leucine rich transmembrane protein 2)
- CDH18 (cadherin 18)
- NME5 (NME/NM23 family member 5)
- STATH (statherin)
- PATZ1 (POZ/BTB and AT hook containing zinc finger 1)
- IL1RN (interleukin 1 receptor antagonist)
- SMAD1 (SMAD family member 1)
- NFKBIB (NFKB inhibitor beta)
- UPK2 (uroplakin 2)
- PIP5K1A (phosphatidylinositol-4-phosphate 5-kinase type 1 alpha)
- MAP3K19 (mitogen-activated protein kinase kinase kinase 19)
- PCDHGA10 (protocadherin gamma subfamily A, 10)
- DCN (decorin)
- PTAFR (platelet activating factor receptor)
- VEGFB (vascular endothelial growth factor B)
- SUGP1 (SURP and G-patch domain containing 1)
- PLCB2 (phospholipase C beta 2)
- CD300A (CD300a molecule)
- SLC6A6 (solute carrier family 6 member 6)
- CD82 (CD82 molecule)
- ST3GAL4 (ST3 beta-galactoside alpha-2,3-sialyltransferase 4)
- CYP26A1 (cytochrome P450 family 26 subfamily A member 1)
- EPHB2 (EPH receptor B2)
- NDRG2 (NDRG family member 2)
- CPB2 (carboxypeptidase B2)
- CTNS (cystinosin, lysosomal cystine transporter)
- KCNMB1 (potassium calcium-activated channel subfamily M regulatory beta subunit 1)
- DMXL2 (Dmx like 2)
- SHOX2 (SHOX homeobox 2)

Decreased expression (92):
KLHL25 BTF3P12 CLGN ZNF747 STRN LY6G6C THNSL2 SLC27A6 IRF7 RUNDC3B TRPV6 GADD45G HSD17B14 IRF2BP1 TFF2 OVOL1 DNMT3A GNG4 ENO2 CRLF1 IL22 TRIM36 CLBA1 DYSF ACADSB
TTLL1 MATK ABHD17B SPINK5 CHKB PCDHA5 EMSY DGAT1 RNPEPL1 DRC9 ABCA7 POFUT1 DNM3 S100A4 GPR27 RAB30 PHEX PARP16 CYP2B7P STON1 ACTL8 HAMP MMP15 IL15RA SMCO4
S100A9 CRABP1 NOS1AP PTPRE APLP1 SLC12A5 CXXC4 RASSF2 PLEKHO2 NDST2 ADGRE5 CRIP1 SLPI ITPKB RFPL3 BTF3P11 SAYSD1 SENP7 TUBA3C ZFHX4 PCDHB8 FBXO4 TMEM212 TRIM25 STX10
ZBTB33 LOC100286895 MYOZ3 SERPINF1 TUBA4B GSTP1 PIM2 DNAH17 ELMO3 NXPE3 ACTG2 LGALS4 GAS2 ZNF804A CDHR2 HOXC8 TUT1
